Gene list: LJP005 HCC515 24H-NVP-AEW541-10
Species: Homo sapiens
Database: Enrichr library LINCS L1000 Chem Pert
Set type: genes differentially expressed after treatment with a drug or compound
Resource: https://clue.io/

Up-regulated or higher (97):
AACS, ACAT2, ACLY, ACSL3, ADGRG6, AKR1B10, AKR1C1, ALCAM, ALDH3A1, ALDOC, APOD, ARL6IP5, ASPN, ATP6V1D, BPIFA1, CA12, CCNG2, CD9, CFB, CLIC3, CTSH, CYP2B7P, CYP4B1, CYP51A1, DBI,
DHCR24, DHCR7, DSTN, E2F2, EBP, EPHX1, ERG28, FASN, FDFT1, FDPS, FGB, FGG, FN1, G6PD, GLUL, GNS, GPX2, GREB1, GRN, HLA-DRA, HMGCR, HMOX1, IDH1, IDI1, IGFBP2,
INSIG1, INSR, KLK11, KRT13, KRT4, LDLR, LPIN1, LSS, ME1, MLPH, MSMO1, MTSS1, NEU1, NPC1, NPC2, NQO1, NSDHL, NUPR1, PAPSS2, PGD, PPL, PSAP, RBM47, RHCG, RHOV,
S100A8, S100A9, SC5D, SCD, SCNN1A, SCPEP1, SERPINF1, SFTPB, SLC1A1, SLC2A3, SLC7A7, SPON2, SPRR3, SQLE, SREBF2, TM7SF2, TMEM97, TRIB3, TSC22D3, UGDH, XIST, ZNF185

Down-regulated or lower (59):
- ADD3 (adducin 3)
- ANP32E (acidic nuclear phosphoprotein 32 family member E)
- ARL4C (ARF like GTPase 4C)
- AXL (AXL receptor tyrosine kinase)
- BUD23 (BUD23 rRNA methyltransferase and ribosome maturation factor)
- CCDC86 (coiled-coil domain containing 86)
- CCNA2 (cyclin A2)
- CDC20 (cell division cycle 20)
- CDC25A (cell division cycle 25A)
- CDC6 (cell division cycle 6)
- CXCL14 (C-X-C motif chemokine ligand 14)
- DDX21 (DExD-box helicase 21)
- DTL (denticleless E3 ubiquitin protein ligase adapter)
- EFNB2 (ephrin B2)
- EPCAM (epithelial cell adhesion molecule)
- EZH2 (enhancer of zeste 2 polycomb repressive complex 2 subunit)
- FABP5 (fatty acid binding protein 5)
- FEN1 (flap structure-specific endonuclease 1)
- FKBP14 (FKBP prolyl isomerase 14)
- FOSL1 (FOS like 1, AP-1 transcription factor subunit)
- G0S2 (G0/G1 switch 2)
- GAL (galanin and GMAP prepropeptide)
- GART (phosphoribosylglycinamide formyltransferase, phosphoribosylglycinamide synthetase, phosphoribosylaminoimidazole synthetase)
- GBP1 (guanylate binding protein 1)
- HERC5 (HECT and RLD domain containing E3 ubiquitin protein ligase 5)
- HPRT1 (hypoxanthine phosphoribosyltransferase 1)
- ID1 (inhibitor of DNA binding 1)
- IFRD2 (interferon related developmental regulator 2)
- IGFBP3 (insulin like growth factor binding protein 3)
- IGFBP5 (insulin like growth factor binding protein 5)
- ITGA6 (integrin subunit alpha 6)
- KRT17 (keratin 17)
- LYPD1 (LY6/PLAUR domain containing 1)
- MCM5 (minichromosome maintenance complex component 5)
- MRTO4 (MRT4 homolog, ribosome maturation factor)
- MYBL1 (MYB proto-oncogene like 1)
- OLFM4 (olfactomedin 4)
- PCK1 (phosphoenolpyruvate carboxykinase 1)
- PDE4B (phosphodiesterase 4B)
- PLAGL1 (PLAG1 like zinc finger 1)
- PLCB3 (phospholipase C beta 3)
- PRKACB (protein kinase cAMP-activated catalytic subunit beta)
- PSPH (phosphoserine phosphatase)
- RCAN1 (regulator of calcineurin 1)
- S100A2 (S100 calcium binding protein A2)
- S100A6 (S100 calcium binding protein A6)
- SCRG1 (stimulator of chondrogenesis 1)
- SERPINB5 (serpin family B member 5)
- SLC16A1 (solute carrier family 16 member 1)
- SLC37A4 (solute carrier family 37 member 4)
- SNAP25 (synaptosome associated protein 25)
- SOX9 (SRY-box transcription factor 9)
- SUV39H1 (SUV39H1 histone lysine methyltransferase)
- TNC (tenascin C)
- TNFAIP6 (TNF alpha induced protein 6)
- TYMS (thymidylate synthetase)
- USP1 (ubiquitin specific peptidase 1)
- VRK1 (VRK serine/threonine kinase 1)
- ZWINT (ZW10 interacting kinetochore protein)
